Organism: Homo sapiens
Source: Harmonizome dataset Tahoe Therapeutics Tahoe 100M Perturbation Atlas
Set type: drug perturbation
Association: gene-drug perturbation associations by differential expression of gene following drug perturbation
Measurement: gene expression by RNA-seq

Increased expression (100):
- TMSB4X (thymosin beta 4 X-linked)
- PDE4D (phosphodiesterase 4D)
- EEF2 (eukaryotic translation elongation factor 2)
- PDGFC (platelet derived growth factor C)
- EZR (ezrin)
- GSE1 (Gse1 coiled-coil protein)
- PPP1R15A (protein phosphatase 1 regulatory subunit 15A)
- SRRM2 (serine/arginine repetitive matrix 2)
- EEF1A1 (eukaryotic translation elongation factor 1 alpha 1)
- SOX6 (SRY-box transcription factor 6)
- TMEM65 (transmembrane protein 65)
- ENO2 (enolase 2)
- PTMA (prothymosin alpha)
- ZNF608 (zinc finger protein 608)
- PRELID2 (PRELI domain containing 2)
- CAMTA1 (calmodulin binding transcription activator 1)
- EIF4B (eukaryotic translation initiation factor 4B)
- NCEH1 (neutral cholesterol ester hydrolase 1)
- HSPA8 (heat shock protein family A (Hsp70) member 8)
- AMOTL2 (angiomotin like 2)
- LOXL3 (lysyl oxidase like 3)
- PDE4B (phosphodiesterase 4B)
- VCL (vinculin)
- RPL3 (ribosomal protein L3)
- NFE2L1 (NFE2 like bZIP transcription factor 1)
- MACROD2 (mono-ADP ribosylhydrolase 2)
- APLP2 (amyloid beta precursor like protein 2)
- EGFR (epidermal growth factor receptor)
- PRPF38B (pre-mRNA processing factor 38B)
- SPTBN1 (spectrin beta, non-erythrocytic 1)
- RPL7A (ribosomal protein L7a)
- LPP (LIM domain containing preferred translocation partner in lipoma)
- GBE1 (1,4-alpha-glucan branching enzyme 1)
- FLNB (filamin B)
- BRD2 (bromodomain containing 2)
- FLNA (filamin A)
- CAMK1D (calcium/calmodulin dependent protein kinase ID)
- CEP250 (centrosomal protein 250)
- SMC4 (structural maintenance of chromosomes 4)
- MYH9 (myosin heavy chain 9)
- NFAT5 (nuclear factor of activated T cells 5)
- MICAL2 (microtubule associated monooxygenase, calponin and LIM domain containing 2)
- FAM168A (family with sequence similarity 168 member A)
- EIF4A2 (eukaryotic translation initiation factor 4A2)
- CSF1 (colony stimulating factor 1)
- BNIP3 (BCL2 interacting protein 3)
- SPRY2 (sprouty RTK signaling antagonist 2)
- EEF1G (eukaryotic translation elongation factor 1 gamma)
- PPP3CA (protein phosphatase 3 catalytic subunit alpha)
- PLXNA1 (plexin A1)
- ATP9B (ATPase phospholipid transporting 9B)
- AHCYL2 (adenosylhomocysteinase like 2)
- RCOR1 (REST corepressor 1)
- MYL6 (myosin light chain 6)
- SLC38A2 (solute carrier family 38 member 2)
- ZEB1 (zinc finger E-box binding homeobox 1)
- ANXA1 (annexin A1)
- EHBP1L1 (EH domain binding protein 1 like 1)
- SMAD6 (SMAD family member 6)
- ZMIZ1 (zinc finger MIZ-type containing 1)
- FTH1 (ferritin heavy chain 1)
- CALR (calreticulin)
- NPAS2 (neuronal PAS domain protein 2)
- IGF1R (insulin like growth factor 1 receptor)
- SF3A1 (splicing factor 3a subunit 1)
- EPC2 (enhancer of polycomb 2)
- TNRC18 (trinucleotide repeat containing 18)
- CTNND1 (catenin delta 1)
- FNIP1 (folliculin interacting protein 1)
- ASPHD1 (aspartate beta-hydroxylase domain containing 1)
- ANKRD12 (ankyrin repeat domain 12)
- RRM2 (ribonucleotide reductase regulatory subunit M2)
- NCKIPSD (NCK interacting protein with SH3 domain)
- CKAP5 (cytoskeleton associated protein 5)
- SLCO5A1 (solute carrier organic anion transporter family member 5A1)
- CAPZB (capping actin protein of muscle Z-line subunit beta)
- RAB27B (RAB27B, member RAS oncogene family)
- ACTG1 (actin gamma 1)
- PPM1B (protein phosphatase, Mg2+/Mn2+ dependent 1B)
- CTBP2 (C-terminal binding protein 2)
- ANXA3 (annexin A3)
- PLEKHA4 (pleckstrin homology domain containing A4)
- ARHGEF11 (Rho guanine nucleotide exchange factor 11)
- SFPQ (splicing factor proline and glutamine rich)
- KMT2D (lysine methyltransferase 2D)
- UNC13A (unc-13 homolog A)
- LMCD1 (LIM and cysteine rich domains 1)
- RALGAPA2 (Ral GTPase activating protein catalytic subunit alpha 2)
- POLR2A (RNA polymerase II subunit A)
- RBM5 (RNA binding motif protein 5)
- SYNCRIP (synaptotagmin binding cytoplasmic RNA interacting protein)
- CCNY (cyclin Y)
- CENPF (centromere protein F)
- TPR (translocated promoter region, nuclear basket protein)
- ZNF26 (zinc finger protein 26)
- MAP3K14 (mitogen-activated protein kinase kinase kinase 14)
- SPTAN1 (spectrin alpha, non-erythrocytic 1)
- HOOK2 (hook microtubule tethering protein 2)
- VEGFA (vascular endothelial growth factor A)
- RSF1 (remodeling and spacing factor 1)

Decreased expression (100):
SCD, CPED1, B3GALT1, RBMS3, RPS6, GAPDH, RPLP0, HSP90B1, HSPD1, PABPC1, NAP1L1, HSPA5, S100A6, INPP4B, TPT1, HSP90AA1, RPLP1, ERO1A, BMP10, RPL34, TNFRSF11B, CITED2, S100A4, RPL5, RPL31,
CALM2, NFIA, RPL11, GOLGA4, RPL35A, RPS27A, AP3B1, KHDRBS1, RPL27A, RPL19, CCND1, PFN1, RPLP2, RPS23, HSPH1, RPS8, SLC1A3, ZCCHC7, ARL6IP1, ALDH1A2, NUCKS1, SEMA3A, NEBL, RPL13A, XPO1,
TTC3, RPS24, EML4, HNRNPD, ATP1B3, MINDY2, RACK1, ZNF438, RPS13, RPS12, KPNB1, MON2, LOC112694756, CAMKMT, GPHN, TAF1D, VDAC1, RPS19, SMC3, LMAN1, RPL30, PNISR, SLC5A3, DLG1, GNAQ,
TASOR2, IARS1, RPL26, RBPJ, PHF14, HMGB1, DSTN, PHLDA1, EIF4G3, FNDC3B, MTHFD1L, RPS21, IRF2BP2, S100A10, DDX18, PABPC4, ARID2, USP3, AHI1, GNL3, EIF2AK2, CMSS1, RTN4, EPS8, PIK3C2A

Gene set: Cepharanthine_SNU-1
Cepharanthine perturbation in SNU-1 cell line (Tahoe Therapeutics)
